# SEPTIN11

Organism: Homo sapiens
Source: Enrichr library LINCS L1000 CRISPR KO Consensus Sigs
Set type: genes differentially expressed after knockdown, knockout, mutation or overexpression of the named gene
Resource: https://maayanlab.cloud/sigcom-lincs/#/Download

Up-regulated or higher (248):
ADGRG2, DNMT1, AMIGO2, PRPF4, SCD, CTNND1, SDC1, FOXF1, BRD4, CLEC7A, COL4A5, NR2F1, GPAA1, CEBPA, CD163, S100A8, COL10A1, LAMA5, INSR, GNPTAB, PLCXD1, PON2, FCGR2A, AKR7A2, LGR4,
DCPH1, NBL1, LTBP3, COL6A2, VPS13C, TMT1A, SEMA4C, DOCK4, EHBP1L1, IDH2, SDC4, MS4A4A, RAD9A, ISYNA1, CDH11, DPYSL2, TFRC, PRC1, EIF3B, GREM1, MFHAS1, DAPK1, MAN1A2, NPTX2, ACSL1,
DSE, DACH1, RRM2, TPSB2, PDZD2, TMEM106C, BICC1, MCOLN1, ANXA4, AP2A2, ITPR3, TBXAS1, CCNB2, PTPN13, CDS1, CLGN, AGRN, CTSH, USP22, LAMP5, PCNA, EMILIN1, HMGCS1, EXOSC4, FCGR3B,
IFT81, MAP7, CTBP2, RAB20, RPS4Y1, KIF14, SELENBP1, BCAM, LITAF, LIMCH1, SPON1, FRZB, CASP10, RNASE1, LYZ, TM9SF3, BSG, SUB1, SNRNP70, MMP9, CLC, NBPF10, TBC1D9, ARHGAP29, C7,
F13A1, SPON2, FAM120A, EDNRA, FADS2, SLC43A3, RBPMS, CPM, RAPGEF5, COL4A3, BASP1, TOB1, IFT122, MEIS2, FUBP1, SLIT2, INSIG1, PLXNB2, INPP5A, TNS3, RNF19B, HOPX, BLNK, BGN, FGFR3,
PTK2, GNA11, SAMD4A, SLBP, SLC75A1, DDAH1, MGLL, PBX1, ZCCHC14, S100P, FCGR2B, SLC25A32, CCL19, POU2AF1, ARHGEF12, ZBTB20, HIPK1, HELLS, RBM3, ADCY9, SOCS1, RARRES1, AURKA, CCDC92, NID2,
CLEC11A, ATP2A3, CXCL1, CPSF1, PLEKHF2, CDC45, MYO5C, ALDH1A1, FBLN1, PLXNC1, NLGN4X, GAS1, CLDN1, COL16A1, HMGN5, TGFB1, IRAK3, ALOX5, MCM7, PDPK1, CXCL9, ECT2, C2CD5, ADGRF5, TGFB3,
HS2ST1, CHN1, SLC39A8, KAZN, CPE, NUP210, PLK1, SERPINF1, SDC2, C3AR1, MCM2, ADAM9, TPD52, NBEA, GUCY1B1, OBSL1, FCGRT, PSD3, MPRIP, NACC2, CRISPLD2, PHTF2, CD209, FASN, CHST15,
NDNF, SMC4, ACSL3, LCN2, NXN, SQLE, IL7R, CD40, SEMA3F, NELL2, PIEZO1, FPR3, PRKAR2B, CBX3, DGKZ, GTSE1, ABCA2, PAXIP1, PRKCI, N4BP2L2, EFHD2, UCP2, F3, IL1R1, UBE2S,
CYP51A1, LPCAT1, CFH, TBCD, DEGS1, CDKN1B, MIF, HAUS3, SLC29A1, FCGR2C, TSPYL5, CD300A, INTS1, CRK, CHN2, TPSAB1, FAM13A, MAEA, WWP1, CRIM1, TENT5C, NVL, ID1

Down-regulated or lower (242):
CHI3L2, RPP40, MAGEA6, SLN, IFI27, ETHE1, TRH, MAMLD1, GAPDH, IFI44L, CTSB, KRT15, PTX3, EFHD1, S100A10, VIM, IFIH1, PMP2, POPDC3, LGALS3BP, RGS4, LARP6, CD69, FHL1, FXYD5,
KRT6B, IGFBP5, KIFAP3, SLC26A3, SH3BGR, DSP, PRR16, UCHL1, CNN3, HOXB7, FOSL1, ADGRE1, PLP1, COX6B1, HLA-B, NRN1, VLDLR, PNMA2, FN1, ISG15, BAALC, CNOT4, MYBPC1, ANO10, PSMB9,
UBE2L6, ACYP2, FABP1, IGBP1, NAPG, PODXL, PMEL, FABP7, ATP6V1F, UGT2B28, TNFSF4, PCOLCE2, HMGCS2, CRYAB, GPM6B, OSTF1, GADD45A, ATP5F1C, PRAME, DRG1, TMPRSS11E, TFF3, SCGB2A2, IFI16, RNF125,
GJA1, TRIM22, POLD4, KDM5A, CHEK2, GPI, S100A7, AKR1C3, MAGEA10, FGB, HLA-A, CLDN8, ABLIM1, KLF4, EGR1, STC2, CEACAM1, NIPSNAP1, LPXN, AK5, POLG2, AP1S2, IL1B, IGLL1, GABRP,
AMACR, MSX1, SLC2A3, TSPAN7, FGG, CASP2, CLCA4, SPRR3, DAZAP2, DNMT3A, PHYH, IFIT1, KRT13, TP53I3, FXYD3, DAXX, DDIT3, MAP2K6, PACSIN3, CAST, EMP1, GAP43, DOK5, IFI44, ZNF277,
SRPX, PRKCH, MIA, PSMB8, FGA, NUPR1, B2M, THBS2, PI3, CLTB, CD200, SCGB1D2, ARL6IP5, TOR1A, AKR1B10, RALB, HACD1, TRIM21, S100A2, ATP5PD, ACTA2, AGT, COG5, RCAN1, INPP1,
MRPL18, CHST11, KRT17, ATP2B4, TM4SF1, ZG16, PHF11, MAL, MAGEA12, LASP1, PSMB3, KRT6A, SPRR2B, IGFBP2, GNAS, FOXG1, NTRK2, TARBP1, OXTR, MT1G, ATF3, CAPN3, SPRR1B, GSTA1, HSD17B2,
MX1, AHNAK2, FOLR1, CDH2, POSTN, IFI6, TPD52L1, ITM2A, SMAGP, PEA15, LRRN3, MRPL40, RPL14, FLOT1, ZIC1, AK4, PLCB1, DLK1, LETMD1, SOX10, EMX2, MAGEA3, TAF10, ADAMTS5, PMAIP1,
FABP4, MYOT, GM2A, KRT14, LY6D, OAS2, RHCG, NMI, ECI2, EDEM2, LBH, ABHD4, IFI35, CD59, LAGE3, SATB2, CEBPG, CD3D, MT1X, PRKCQ, RRAGD, ISG20, PADI2, TNNC1, GLOD4,
ELP3, BAMBI, GDI2, PTH2R, SERPINE2, TYRP1, DUSP14, PDHB, STAT1, REEP5, COMMD9, KRT5, SERPINB2, BBOX1, CDK7, JAM2, SP100
